# rosiglitazone_rattus norvegicus_gpl341_adipose tissue_gds3850

Organism: Rattus norvegicus (genes given as human orthologs)
Source: Harmonizome dataset GEO Signatures of Differentially Expressed Genes for Small Molecules
Set type: small molecule perturbation
Association: gene-small molecule associations by differential expression of gene following small molecule perturbation
Measurement: gene expression by microarray

Increased expression (158):
ACAA2, ACACA, ACADL, ACADSB, ACAT1, ACO1, ACO2, ACOX1, ACSL1, ACTB, ADIG, AGPAT2, AGT, ALB, ALDH1A1, ANGPTL4, APOE, AQP7, ATF4, ATP1A1, ATP1A2, ATP2A3, ATP5F1A, ATP5F1B, ATP5F1D,
ATP5MC3, ATP5MF, ATP5MK, ATP5PD, B2M, BNIP3, C12orf57, CAV1, CCDC3, CD24, CD36, CDO1, CFD, CHCHD10, CHCHD2, CIDEA, CMBL, COL1A1, COL1A2, COL4A1, COL5A3, COPG2, COX5B, COX6A1, COX6C,
COX7A2, COX7B, COX7C, CPT1B, CS, CYCS, CYP4B1, DAB2, DBI, DECR1, DGAT1, DGAT2, DNAJA1, DNAJA4, DYNLL2, ECI2, EIF4G2, ENO1, EPCAM, FABP4, FABP5, FASN, GAPDH, GJA1, GLRX5,
GLUL, GM2A, HADH, HADHB, HBA2, HMGB1P1, HSD17B12, HSD17B4, HSPD1, HSPE1, IMMT, INSIG1, LAMP2, LCN2, LDHA, LDHB, LGALS1, LPCAT3, LPL, LSM14A, MDH1, ME1, MGLL, MGST2, MIF,
MMP12, MPC1, MT-CO1, MT-ND2, MT1A, MT2A, MTARC1, MTARC2, NDUFA1, NDUFB9, NDUFV1, NHERF1, NPC2, NUDT7, P4HB, PC, PDE3B, PDHA1, PDHB, PDK4, PEBP1, PGAM1, PLA2G15, PNPLA2, PODN,
POSTN, PPIA, PRDX1, PSAT1, PSMA6, PTGDS, RETSAT, RPL10, RPL13A, RPL41, RPS3A, RTN4, S100A11, S100A6, SBDS, SCD, SDHA, SDHB, SLC25A10, SLC25A5, SPP1, STOM, SUCLA2, TGM2, THRSP,
TKT, TMBIM6, TXN, UGP2, UQCRFS1, VAPA, VIM, YWHAB

Decreased expression (266):
AQP1, PAM, G0S2, U2AF2, NPTN, DNASE1L3, APLP2, FCGRT, PSAP, DAP, MRPL17, LYZ, LAPTM5, CAPZB, PLAAT3, ZFAND3, LCP1, CA3, S100A10, DHCR7, GRIFIN, EEF1B2, NDRG2, TNXB, NPM1,
DYNLT3, COL14A1, SPARCL1, LUM, IDS, VDAC2, PRKAR1A, GLCCI1, SERP1, AXL, YWHAQ, TUBA1B, RPL15, RAB31, XDH, RPL30, MSN, IGFBP4, RPL29, RPL12, YWHAH, CALM1, CD68, YPEL3, PALMD,
FCN1, FNDC3B, FCF1, ARL6IP1, RERE, PF4, RAB11B, SLC7A10, PLIN2, SLC16A1, PHYH, PCK1, PCSK6, PEA15, RPS15A, MSLN, SERPINH1, LAMP1, MORF4L1, COPS4, CLTA, FKBP2, MYADM, AOC3, GNAI2,
CD74, IGF2R, C1QTNF1, SELENOW, EMP3, FUCA1, IFITM1, CD99, PDIA6, FGFRL1, SPARC, CRIP1, FMOD, HSP90B1, ITM2B, CYGB, RAP1A, PLXNB2, MXRA8, TAGLN2, PLEKHB2, EGR1, TRIL, SEC61B, SCPEP1,
NFIB, GATM, GPD1L, YWHAZ, RAMP1, ARPC1B, RPS4X, SH3BGRL3, ATP5MC2, TMEM176B, FBLN2, WDR1, NUDT4, ARHGDIB, RRM2, CYB5R3, GASK1B, CLU, TCF4, NR1D2, FERMT2, CRYAB, FBN1, PABPC1, COTL1,
ID3, RNASE4, SSR3, CAP1, CCT4, HNRNPL, SEMA3C, SURF4, COL5A1, ANO6, SNCG, NREP, RPSA, MMD, ARHGDIA, CDH5, ANXA2, PDIA3, C4B, FGFR1, RPS11, GSN, S100B, RPL34, PON2,
CHMP5, OXTR, LAPTM4A, ANXA5, ID1, NEDD4, DEGS1, SELENOP, CRISPLD2, LGALS3, TALDO1, CTSA, PXDN, TMEM109, ENPP2, CSF1R, EFEMP1, PI16, FUS, CXCL12, C1S, TMEM98, WDR83OS, MYH9, NEDD8,
LTBP4, TGFBI, EEF1G, ARPC4, MARCKS, ART3, PRELP, NRP1, CLMP, DCN, H2AZ1, FHL1, HTRA1, RPS29, IFITM3, GADD45A, ARPC2, CLSTN1, REEP5, RPL19, SELENBP1, SERINC3, CYP1B1, TMSB10, RASD1,
LGMN, APP, LOXL1, GPX1, RGCC, PMEPA1, IGFBP5, SH3BP5, EHD2, FOS, TMEM176A, MT-ND3, PTMS, DHRS3, ITGB5, AHNAK, TIMP3, DDR2, DPYSL2, ATP1B3, CRIP2, LAPTM4B, CD151, S100A4, MEDAG,
MMP2, CBR3, MMP14, FAU, SLC48A1, NAP1L1, KLF2, ATP5PB, HTRA3, PTMA, C1QA, PDE2A, H3-3B, MDFIC, JUP, PEPD, CCDC80, FCER1G, CALD1, ZFP36L2, IGFBP7, NDRG1, RPS27A, PLA2G2A, TPPP3,
IGFBP6, ACTR2, ARF1, CAB39, PMP22, RALBP1, RPL28, CD248, RPS3, PDGFRA, C1QC, LAMC1, CLDN5, FN1, SBSN, DCLK1

Study: GDS3850
Link: http://www.ncbi.nlm.nih.gov/geo/query/acc.cgi?acc=GDS3850
